Organism: Homo sapiens
Source: Enrichr library LINCS L1000 Chem Pert Consensus Sigs
Set type: genes differentially expressed after treatment with a drug or compound
Resource: https://maayanlab.cloud/sigcom-lincs/#/Download

Up-regulated or higher (247):
A2M, ABCC5, ACTA2, ADAMTS5, ADCY1, ADGRE1, ADH5, ADIRF, AHCY, AKR1B10, ALDH1A3, ALDH3A1, ANPEP, APOD, ARG1, ASCL1, ASPA, ASRGL1, ATP1A2, AZIN1, B4GALT5, BASP1, BCAT1, BGN, BRCA1,
BST1, C5AR1, CALB1, CALML3, CAMK2G, CAMK2N1, CBR3, CCND2, CCNF, CDC25B, CDH19, CDH2, CEACAM5, CEP63, CFD, CHL1, CHMP4A, CHN1, CIAO3, CLCA1, CLDN10, CRYBG1, CXCL1, CXCL12, CXCL6,
CXCL8, CYP26B1, DKK3, DLD, DMD, DMXL2, DNAJA1, DNAJC6, DPYSL2, DSC3, E2F2, EAPP, ECM1, EEF1A2, EFCAB11, EMP1, EREG, FABP1, FABP7, FAH, FAR2, FBXO11, FCGBP, FERMT1, FEZ2,
FGF1, FHOD3, FTSJ3, FZD10, GAS7, GFAP, GGH, GINS3, GLDC, GNL3, GOLT1B, GREM1, HAL, HAUS7, HBS1L, HMGA1, HMGCS2, HSP90AA1, HSPA8, IARS2, IDH2, IFI16, IFRD2, IGFBP5, IKZF1,
IL15, IL1R2, IMPDH2, INAVA, IRS2, ITGB4, JAG1, JAM2, JPT1, KCNJ2, KCTD12, KHDRBS3, KIF14, KIF15, KLK6, KLK8, KRT13, KRT14, KRT15, KRT5, KRT6A, L1CAM, LGALS3, LGALS4, LY6D,
LYPD3, MAL, MARCKS, MCUR1, MGLL, MKI67, MMD, MME, MMP1, MNAT1, MRPL39, MRPS16, MSMB, MUC16, MYB, MYBL2, MYH11, MYLK, NAP1L2, NCAPD3, NDUFA9, NEIL3, NELL2, NES, NFASC,
NME1, NPTX2, NRCAM, NRXN3, NT5E, NUP85, NUP93, OAS1, OLFM1, OXA1L, OXTR, PAMR1, PCDH9, PCTP, PDE2A, PDIA6, PFKFB3, PFKL, PGAM1, PHLDA1, PI3, PIK3C2B, PKIA, PLAT, PLGRKT,
PLP1, PLXNA1, PMP2, PNMA2, POPDC3, PRIM1, PRKCA, PSD3, PTN, PUF60, RAD51, RAD51AP1, RASSF2, RCAN1, RELN, RPA3, RPS4Y1, RRM2, RTN2, S100A7, S100A9, S100P, SAP30, SASH1, SCD,
SEC14L1, SEMA5A, SERPINB3, SERPINB4, SERPINE1, SH2D1A, SIK1, SKA1, SLC1A1, SLC24A3, SLCO2B1, SMC1A, SNAP25, SORBS3, SORL1, SPC25, SPOCK1, SPRR3, SPRY1, SPRY2, SRPX, STEAP1, SUMO3, SYNM, SYT1,
TCEAL9, TFAP2C, THBS1, TIMP4, TIPIN, TLR4, TNS1, TP63, TPBG, TREM1, TRIM29, TRIM9, TSPAN7, TSPYL5, TUBA1A, TYRP1, UGDH, VWF, WNT5B, XPO7, YEATS4, ZNF185

Down-regulated or lower (245):
ABHD17A, ACP5, ACVR1, ADAM28, AK1, AKAP8L, AKR7A2, ALDH1A1, ANOS1, ANXA4, APOA1, ARHGEF3, ARID4B, ATP6V0E2, ATP6V1D, AUTS2, AZGP1, BSG, BSPRY, BTBD3, C4BPA, CARMIL1, CASP3, CASP8, CCN1,
CD40, CD44, CD55, CDC20, CDH3, CDS1, CEMIP2, CEP70, CHI3L1, CHKA, CHMP6, CHPT1, CITED2, CLDN3, CLIC3, CNN3, COBLL1, COL14A1, CPA3, CREB3L2, CUTA, CXCL11, CXCL13, CXCL9, CYBRD1,
DCN, DENND5A, DEPTOR, DHDDS, DNAJA3, DNAJB2, DNAJC10, DPM3, DPP4, DYNLT1, ECHDC3, ELF5, ENAH, ENPP1, EPCAM, EPHX1, ERBB4, EXPH5, EZR, F2RL1, FAM117A, FAP, FCER1A, FGFR4, FIS1,
FKBP14, FOLR1, FRY, FTL, FZD5, GADD45G, GALNT1, GALNT3, GALNT7, GCH1, GDF15, GJA1, GLIPR1, GLO1, GLS, GNA11, GNAI1, GPNMB, GSAP, GSN, GSTT1, GZMA, HAT1, HDDC2, HLA-DMA,
HLA-DMB, HMGCS1, HMGN3, HOPX, HOXC6, HPGDS, HPN, HSD17B6, HSPG2, ICAM1, ID4, IDO1, IFI30, IFI6, IFT25, IL32, IMPA2, ITGA6, ITGB7, JUND, KDR, KRT18, LAMP1, LAPTM4B, LGALS2,
LIPG, LITAF, LPAR6, LRRC15, LRRC17, LSR, LYN, LYZ, MAGEF1, MDFIC, MDK, MEX3D, MFAP2, MGAT2, MICAL2, MMP7, MMP9, MSMO1, MT1X, MYO6, NDNF, NEU1, NMU, NOTCH2, NPC2,
NPR3, NUPR1, NXN, OSBPL10, PBXIP1, PDHX, PDZRN3, PEG10, PHACTR2, PHF11, PHLDA2, PLAAT3, PLAAT4, PLK2, PLOD2, PMM1, POLR2I, PON2, PON3, POR, PPIB, PPIC, PRKCI, PRKCZ, PRSS8,
PTK7, PTP4A1, PXDC1, RAB17, RAB8A, RANBP1, RBM34, RIPOR2, RND3, RNF128, RNF167, RRS1, RSRP1, RUFY3, SC5D, SCGB2A1, SERPINB9, SERPINE2, SERPINH1, SFRP4, SFTPA2, SFTPC, SFTPD, SH3BP4, SLC10A3,
SLC34A2, SLC39A8, SLC46A3, SLPI, SOCS1, SOX9, SPINT2, SQLE, STAP1, STOM, STUB1, SUCO, SUPV3L1, TACSTD2, TBC1D9, TGFB1, TGFBR2, TIA1, TMC5, TMEM248, TMEM41B, TMEM47, TMPRSS2, TMPRSS3, TNFRSF12A,
TNNC1, TOX3, TPD52L1, TPSAB1, TPSB2, TPST2, UBE2S, USP7, VAMP8, VEGFA, WFDC2, WSB1, YAP1, YES1, ZC3H15, ZDHHC11, ZNF652, ZNF83, ZNF91, ZSCAN18

Set: Triptorelin
